CPC019 A375 6H-BRD-K79131428-10.0
Homo sapiens, Enrichr library LINCS L1000 Chem Pert

Set type: genes differentially expressed after treatment with a drug or compound
Resource: https://clue.io/

Up-regulated or higher (40):
NR2F6, ARFGAP1, IGHM, ITGB3, PNLIPRP2, KAT7, MNAT1, NPRL3, ACKR4, STX1A, MAU2, PTMA, ST3GAL6, ASRGL1, CNTN1, FGA, DPF2, EIF4B, IL16, SOX11, AGER, ECHDC1, RARB, KHDRBS3, MELK,
AURKA, CHST5, PPP1R7, RPA2, PMPCA, GYS1, EXOSC4, PMP22, CCDC144A, HSPH1, NPBWR2, PRY, EPS8, EIF1AX, PLS1

Down-regulated or lower (17):
AP1M2 APOOL CAPRIN1 CASP1 CCL4 CEBPE FPGS FPR2 HLA-DMA ITIH4 KLK13 NALF2 NRSN2 NRTN PPAN PPP1R17 TCF12
